BRD-K10705233_GW405833 hydrochloride_THP1_6.0_h_40.0_um
Homo sapiens, Harmonizome dataset LINCS L1000 CMAP Signatures of Differentially Expressed Genes for Small Molecules

Set type: small molecule perturbation
Association: gene-small molecule associations by differential expression of gene following small molecule perturbation
Measurement: gene expression by L1000 assay

Increased expression (120):
RGCC DKK3 TNNT1 NT5E SCGB1D2 ATF3 MAP3K7CL CD40 HBB H2AC6 MAGED2 WARS1 SLC7A11 ARMCX2 UPP1 HBP1 FYN ZFP36 CHAC1 TPM1 MEF2C RCBTB2 FTH1 GJA1 TIMP3
RHOQ OAS1 RSAD2 ACTC1 IFIT1 CLEC3B ICAM1 MMP2 NUPR1 SEMA6A TRDV3 LPAR6 CTBP2 NPTX2 ARMCX1 ARHGAP29 LGALS1 EVI2A TNFRSF21 ASNS NIBAN1 PCK2 SEL1L PLAAT3 RRAS2
CCPG1 MME C1orf54 CEP15 RTN2 CCNG2 IFI6 CD55 TSC22D3 GALC AMIGO2 STC2 PDGFA IER3 LITAF GULP1 NEB CYP1B1 RAPGEF2 IL1B CD52 NEFH CTNND1 FHL1 CCL4
IFITM1 F2RL1 DDIT4 OAS3 EGR2 MSMB CDKN1A G0S2 TES RIGI TUFT1 CASP10 IGF2BP3 TACC2 CHI3L1 PLCL1 HMGCR CLEC2B DUSP6 RPS6KA2 DACH1 DPP4 ARG2 PHLDA1 SLC38A1
ADIRF EPAS1 TXNIP TMSB15A 1060P11.3 TRIB3 BTG2 TBX3 NEBL CAMSAP2 FABP4 DDIT3 IFI27 GSDME MX1 COL15A1 PLA2G7 CPE GDF15 TRD

Decreased expression (63):
- AK4 (adenylate kinase 4)
- ANKRD10 (ankyrin repeat domain 10)
- AZU1 (azurocidin 1)
- BCL2 (BCL2 apoptosis regulator)
- C1S (complement C1s)
- CCNE2 (cyclin E2)
- CDC25A (cell division cycle 25A)
- CHERP (calcium homeostasis endoplasmic reticulum protein)
- CHORDC1 (cysteine and histidine rich domain containing 1)
- CLEC11A (C-type lectin domain containing 11A)
- CRK (CRK proto-oncogene, adaptor protein)
- CTSG (cathepsin G)
- CXCR4 (C-X-C motif chemokine receptor 4)
- DDX39A (DExD-box helicase 39A)
- DEFB1 (defensin beta 1)
- DPH2 (diphthamide biosynthesis 2)
- ESR1 (estrogen receptor 1)
- FAM216A (family with sequence similarity 216 member A)
- FASTKD5 (FASTK mitochondrial RNA regulator 5)
- FEN1 (flap structure-specific endonuclease 1)
- FUT4 (fucosyltransferase 4)
- GATM (glycine amidinotransferase)
- GINS2 (GINS complex subunit 2)
- GLIPR1 (GLI pathogenesis related 1)
- ICMT (isoprenylcysteine carboxyl methyltransferase)
- JMJD6 (jumonji domain containing 6, arginine demethylase and lysine hydroxylase)
- LRIG1 (leucine rich repeats and immunoglobulin like domains 1)
- LRRC59 (leucine rich repeat containing 59)
- LTF (lactotransferrin)
- LYST (lysosomal trafficking regulator)
- MCM4 (minichromosome maintenance complex component 4)
- MRPS2 (mitochondrial ribosomal protein S2)
- MXRA7 (matrix remodeling associated 7)
- MYC (MYC proto-oncogene, bHLH transcription factor)
- NIP7 (nucleolar pre-rRNA processing protein NIP7)
- NME1 (NME/NM23 nucleoside diphosphate kinase 1)
- NME4 (NME/NM23 nucleoside diphosphate kinase 4)
- NOLC1 (nucleolar and coiled-body phosphoprotein 1)
- NOP16 (NOP16 nucleolar protein)
- NOP56 (NOP56 ribonucleoprotein)
- PA2G4 (proliferation-associated 2G4)
- PKM (pyruvate kinase M1/2)
- POLE2 (DNA polymerase epsilon 2, accessory subunit)
- POLE3 (DNA polymerase epsilon 3, accessory subunit)
- POLR3K (RNA polymerase III subunit K)
- PROM1 (prominin 1)
- PTDSS1 (phosphatidylserine synthase 1)
- RPL17 (ribosomal protein L17)
- RRP1B (ribosomal RNA processing 1B)
- S100A9 (S100 calcium binding protein A9)
- SLPI (secretory leukocyte peptidase inhibitor)
- SORD (sorbitol dehydrogenase)
- SPINK2 (serine peptidase inhibitor Kazal type 2)
- SRSF1 (serine and arginine rich splicing factor 1)
- SRSF2 (serine and arginine rich splicing factor 2)
- TATDN2 (TatD DNase domain containing 2)
- TCN1 (transcobalamin 1)
- TENT5A (terminal nucleotidyltransferase 5A)
- TPM4 (tropomyosin 4)
- TSEN2 (tRNA splicing endonuclease subunit 2)
- TSPAN3 (tetraspanin 3)
- UBE2G2 (ubiquitin conjugating enzyme E2 G2)
- YWHAE (tyrosine 3-monooxygenase/tryptophan 5-monooxygenase activation protein epsilon)
